Gene list: Androgen Repressor Fibroblast Caf GSE107319 1
Species: Homo sapiens
Database: Enrichr library RNAseq Automatic GEO Signatures Human
Study: GSE107319
Set type: genes differentially expressed between conditions of a GEO RNA-seq study

Up-regulated or higher (250):
ABC7-42404400C24.1 ABCA1 AC096949.1 ACADVL ADAMTS5 ADCY4 ADORA1 AKR1C3 ALDH5A1 ALS2CL AMMECR1 ANGPTL4 ANKRD1 ANKRD10 ANKRD46 ANXA8L1 APBB2 APOL2 APOL3 ARHGEF3 ARVCF ATP2A3 ATP6V1G1 AZIN2 B2M
BAMBI BLOC1S2 C12orf56 C18orf32 C1QTNF1 C1RL C1S C5orf15 CAB39L CCL20 CCT6B CD14 CD24 CDC42EP5 CDKN2B CEMIP2 CGNL1 CH25H CH507-9B2.1 CHMP4C CHRNA9 CHST11 CIMAP1B CLCN5 CLN8
CMPK1 COL5A2 CPA4 CRABP2 CREG1 CTD-2021K4.1 CTD-3074O7.11 CXCL10 DCBLD1 DDR1 DDX60L DENND11 DHX58 DKK3 DNAJB9 DNAJC1 DNASE1L1 DNASE2 DNER DORIP1 DUSP16 DUSP3 DYSF EEF1A2 EGFL7
ELF3 ENPP4 EPGN EPHB2 EPPK1 EPS8L2 FABP3 FAS FBXL13 FBXO2 FBXO32 FZD5 FZD6 GALNT12 GASK1B GBP1 GBP2 GDF15 GDF6 GJA1 GJA5 GPNMB GPR173 GPR180 GXYLT2
HELZ2 HES4 HHAT HINT3 HLA-C HLA-E HLA-F HMCN1 HMGCS1 IFI44 IFI6 IFIT1 IFIT3 IFNGR1 IGFBP5 IL32 INHBA INHBB INMT IPMK IRAK2 IRF9 ISG15 IVL KANK4
KCNB2 KCNH1 KLHL24 KRT18 KRT7 LAMC2 LAP3 LGALSL LRATD2 LRRC17 LURAP1L LYPD3 MAMDC2 MBP MCOLN1 MFAP4 MGARP MGP MMP15 MPZL1 MSMO1 MT1L MX1 NAP1L3 NCF2
NEFL NEK7 NEU1 NMI NOTUM NPC2 NPTXR NRBF2 NTN4 NUDT14 OCIAD2 OPCML OSTM1 P4HA1 P4HA3 PALMD PARP8 PARP9 PBXIP1 PGM2L1 PLEKHA1 PLEKHG1 PLK2 PLOD2 PLSCR1
PLSCR4 PLXDC2 PLXNC1 PPM1H PRR5L PSAP PTGFR PTPN3 PXYLP1 RAB27B RAB7B RASD1 RASSF2 RHOJ RP11-631M6.2 RP11-96O20.4 RP13-582O9.6 RRAD RRAGD S100A4 SAT1 SCD SCG2 SEL1L3 SEMA3C
SERPINE2 SFR1 SFRP1 SHC2 SHFL SHISAL1 SIL1 SLC12A7 SLC17A5 SLC39A8 SLC41A2 SLC46A3 SLITRK6 SNAP23 SOX4 SPON2 SQSTM1 SRPX2 STAT1 STAT3 STK38L STX12 SULF2 SYNGR2 TBC1D19
TCN2 TGFBR1 TGM2 TLCD4 TM7SF2 TMEM170B TMEM245 TMEM64 TMOD1 TNFAIP2 TNFAIP6 TNFRSF6B TP53I3 TP53INP1 TSPAN3 TUFT1 TYMP USP18 VAT1 VWA5A XAF1 YOD1 ZC3H12A ZNF467 ZNF678

Down-regulated or lower (250):
AARS1, AC243587.1, ACTR1A, ADM, AHRR, AKNA, AL031664.1, ANKRD13A, ANKRD27, ANXA5, APBA1, APOE, APOO, AR, ARAP1, ARHGAP35, ARHGEF17, ARHGEF2, ARNT2, ASAP2, ASNS, ATG13, AXL, BAALC, BACE1,
BEX1, BMAL2, BMPER, BTF3L4, C11orf98, CAPNS1, CARS1, CASC3, CCN1, CCND1, CDCA7, CDCA7L, CDIPT, CDK3, CEBPG, CEMIP, CNOT11, COL5A3, COP1, COX4I1, CREBL2, CRKL, CTDSP2, CTDSPL, CWF19L1,
CYCS, DFFB, DKK1, DNAAF9, DOT1L, DPF3, DUSP5, EDC3, EGR1, EI24, EIF4EBP2, ELL2, EML4, ENPP1, ENPP2, EPRS1, EPS8, ERRFI1, ESRRA, ETS2, ETV3, FADS1, FAIM2, FANCD2, FANCE,
FARP2, FBXO21, FBXO7, FGD1, FGF5, FLNC, FLOT1, FOSL1, FOXD1, FOXO3, FRMD4A, FSD1, FST, FZD4, GAB2, GARRE1, GDF11, GEM, GINS4, GIT1, GLUL, GNPNAT1, GPR137B, GPT2, GRAMD1B,
GREM1, GRIA1, GTF2H2C, GTF3C3, GYS1, HIPK2, HIRA, HLA-DPA1, HMGA1, HMGN2P5, HPDL, ILF2, ILF3, IPO5, IQCE, ISCA2, JDP2, KDM3B, KDM5C, KHDRBS3, KIAA1614, KIT, KRTAP1-5, LMNB2, LMTK2,
LPAR1, LPCAT1, MAP4K4, MARK2, MAT2A, MKNK2, MLLT1, MLLT6, MMP19, MOB3A, MSTO1, MT-ATP6, MT-CYB, MTATP6P1, MTHFD2, MTMR4, MYC, MYO10, NAA40, NCAPD2, NEURL1B, NID2, NIP7, NME6, NOL9,
NRAS, NSD2, ODF2, OLFML1, OR2A20P, PAICS, PAK1, PDCD7, PDE1A, PEG10, PGS1, PHGDH, PI4KB, PIAS3, PIGS, PIK3R2, PINLYP, PLP2, PM20D2, PMP22, POLA1, POLR3D, POMGNT1, PPARD, PPP1R35,
PRKAR2A, PRPH2, PRR11, PRSS12, PRX, PSAT1, PSKH1, PTGS1, PXK, RAVER1, RCC2, RFLNB, RP11-507K12.1, RPS3A, RPSAP52, RRP12, S1PR1, SCMH1, SEC24D, SENP3, SEPTIN8, SEPTIN9, SERPINE1, SERPINH1, SH3BP4,
SH3PXD2B, SHOX2, SHROOM3, SIN3B, SKA3, SLC1A5, SLC25A42, SLC44A1, SLC75A1, SLC7A1, SND1, SNTB1, SOCS2, SPRY4, STRN4, SUSD3, SV2A, SYNE3, TBC1D14, TBX2, TCOF1, TGFBRAP1, TIAM2, TIMP2, TLE3,
TMCO4, TMEM115, TMEM156, TMEM200A, TMEM50B, TMEM97, TPBG, TRIB3, TRO, TSSC2, TTL, TTLL5, TWIST1, USP13, UXT, VASP, VPS4A, WASHC5, WIPI2, XPO7, XPOT, YARS1, ZCCHC8, ZNF213, ZP3
